Organism: Homo sapiens
Source: Enrichr library L1000 Kinase and GPCR Perturbations
Set type: genes differentially expressed after knockdown, knockout, mutation or overexpression of the named gene
Resource: https://clue.io/

Up-regulated or higher (300):
FRS2, GRIK3, TAS2R16, SLC38A10, DNAJC28, MZF1, ADCY9, SUPT7L, ZNF613, FRMD4B, MPIG6B, SLC6A7, TEKT2, OR7C1, MAPK11, ICA1, GAPDHS, PLA2R1, MED25, CACNA1G, CLCN7, RGS6, GRIA4, ASMT, CNR1,
DOC2A, DRD2, ZNF444, KCNB1, ADRA1A, MCF2, PHF20L1, C22orf46P, CDHR2, MYF5, GBX1, GNAT1, ADAM3A, ZNF696, SLC12A4, GPR75, BTN2A3P, HEXA, CC2D1A, ANKRD40CL, TBX10, WHR1, MAGEB3, OR7A10, WRNIP1,
METTL22, ZFTRAF1, TOB2, PDZD7, GCNT4, TAS2R8, ZHX3, ULK4, PRKAR1B, ITGA2B, EVI5, DOP1A, NRP2, TBX1, GPR32, FUT9, PHAF1, CEACAM4, HOXD12, PDX1, MUSK, SETDB1, CHRNB4, URB1, INTS11,
HS3ST3B1, BPY2, CAMK2B, EEA1, ZZEF1, OR3A1, ARHGEF12, CAT, GNB1L, BTF3P11, TBC1D22A, MAPK8IP2, RAB40A, MAPK13, ZFP36L1, FER, POFUT2, PLXNB1, NIPAL3, TAS2R9, PDE6C, SLC38A7, PDIA2, OSBPL10, NEUROG3,
ZNF821, CLTCL1, RFX3, NRXN2, TRIM46, HRH2, LCOR, CAPN11, ATP2B3, CNNM2, CYP2U1, ARSD, HEATR6, LOC100130741, FETUB, AVP, OR2B2, KIF25-AS1, EPM2A, GRIN2C, KRT84, L3MBTL1, PPARA, GUCY2C, NTRK1,
MYRIP, MROH9, BBS9, AFAP1, PTGER1, TRPC2, VSX1, CRYBA1, EPS15L1, ATP10A, KATNIP, GLRA1, BTG4, SMG7-AS1, MAGEB4, DPP6, ZXDB, HCN2, NHLH2, SLC66A3, MEGF8, PHF3, IZUMO4, DNAJC4, HERC2,
SPG7, NCR1, ZNRF4, WNT6, MAN2C1, MMP1, GON4L, NR5A1, GCKR, CHRD, ACHE, ZNF419, ZNF324, MC1R, MC3R, MLN, SUGP1, CPN1, CEP104, MCFD2, APOL5, THPO, HRH4, CEBPB, LUZP2,
CCDC33, SP2, RAB9BP1, ZNF335, GLRB, TRPC7, SCN2B, OR2F1, GNL3LP1, CMA1, FLJ13224, CLCN6, PPP4R4, UBQLN3, MTOR, PCNX2, GABRA6, GRIK5, H2BC11, ALK, LILRB5, SLC6A2, MAU2, FCGR1A, LCT,
ADORA1, GIPR, TLL1, KRT19P2, PRKN, PCDHA2, NPY2R, CPVL, CCPG1, DOCK5, ZFHX2, MYO5A, LINC01558, LINC00588, RGS12, SMAD5-AS1, CCDC40, DNAJA4, PLPPR4, LIN37, KIAA1654, RBMXL2, EXOC7, OR2J2, DKFZP434C153,
FRS3, ACTL7A, MYCT1, FAT1, LOC441601, GPER1, GPX5, ZFYVE26, CCT8L2, VPS9D1, SIGLEC8, HES2, TEC, IDUA, GSG1, FAABTP, PAX8, MR1, TSSK2, NAA60, LARGE1, CUL9, ZNF749, HLA-DOA, VWA7,
MIP, PTCH2, AP3B2, CDIP1, HAND2, TMEM94, ZNF480, APC2, OBSL1, ARSB, TPT1, PHLDB1, ZPR1P1, MDM2, LOC257152, CDX4, SPATA31C2, ZNF280A, VPS13B, PRDM9, TNP2, MAPKBP1, SLC9A5, SLC2A4, ARHGAP22,
PRDM16, SGSM2, SRGAP3, GATA2, FOXE3, LIMK2, OR7E19P, HS6ST1, ERBB3, CRTC1, ASMTL-AS1, GPR135, DRD3, TTLL1, LPAL2, BSN, ADM2, KDM4C, GRK4, ELAC1, KIF26B, IL21, NPHP4, PSORS1C1, NDOR1

Down-regulated or lower (300):
ACADS, ACTR5, ADAM19, ADCK2, ADCYAP1R1, AFF3, AGFG1, ALDH1A1, ANAPC15, ANGEL2, ANXA2, AOC2, API5, ARHGAP11A, ASPM, ATAD5, ATP6V0A2, ATXN7L1, AUNIP, AURKA, B4GALT2, BACH2, BIRC5, BMP8B, BNIP1,
BORA, BRCA2, BTF3, BUB1, C10orf95, C14ORF56, CACTIN, CBLB, CBR1, CCDC28B, CCDC57, CCDC85B, CCDC9, CCNA2, CCNB1, CCNB2, CDC25A, CDC25C, CDC6, CDT1, CENPI, CENPM, CEP97, CFL1, CHAF1A,
CHRNE, CLCN5, CNOT9, COA1, COL19A1, COTL1, CSF3R, CYP24A1, DCAKD, DCTPP1, DDX28, DEDD, DGKB, DHFR, DIO3, DMC1, DNA2, DNAJC16, DYRK1A, E2F1, ECH1, EDRF1, EEF1A1, EIF4G2, ERAL1,
ERCC6L, EWSR1, EXO1, EXOSC2, FAM76A, FANCA, FASTKD4, FBXO5, FGF23, GDF15, GINS3, GJA5, GJA8, GLE1, GLRX3, GMEB1, GOLGA1, GTF2A1, GTF2E2, GTSE1, GUCA1B, HACL2, HAUS5, HERC3, HIRIP3,
HJURP, HMMR, HNRNPC, HNRNPDL, HNRNPU, HROB, IBA57, INCENP, INPP5E, IPO7, JMJD6, KANK3, KATNA1, KCNIP2, KIF18A, KIF20B, KIF22, KLK15, KRT35, LENEP, LIG3, LIN7B, LOC100506571, LRRC37BP1, LSM12,
LSM4, MAL, MAP7D3, MATN1, MCMBP, MCRS1, MCTS1, MELK, METTL1, MGAT5, MIA, MIS18A, MKI67, MLEC, MOB4, MOCS3, MRPS12, MRPS7, MTERF3, MTERF4, MTSS2, MYDGF, MYNN, NABP1, NCAPG,
NCAPH, NCAPH2, NCLN, NDUFA9, NDUFAF5, NEIL3, NFKB2, NFX1, NME1, NOL10, NOP16, NOP56, NR2F6, NRF1, NSD1, NUP160, NUP188, NUP205, NUP54, OPRM1, ORC5, ORC6, ORMDL2, PAM16, PAQR5,
PBK, PCBD1, PCIF1, PDIA4, PEX19, PHB2, PHC3, PHF2, PHTF2, PIGO, PIMREG, PKMYT1, PLA2G3, PLK1, PLK4, POLDIP3, POLG, POLQ, POLR2C, POLR3F, POM121, PPIA, PRKAA2, PSMD11, PSMD9,
PSME1, RAD51, RAD51D, RAD54B, RADX, RAF1, RBM34, RFC2, RFXAP, RHO, RIF1, RIPOR1, RMND5A, RNF126P1, RPL10, RPL18, RPL19, RPL21, RPL27, RPL30, RPL35A, RPL36A, RPL39, RPL7, RPL9,
RPLP0, RPLP1, RPS13, RPS14, RPS15A, RPS18, RPS2, RPS20, RPS23, RPS27, RPS28, RPS29, RPS3A, RPS6, RPSA, RRP7A, RTL8C, RUNX2, RUVBL1, SDHB, SENP2, SHPK, SKA1, SLC39A9, SMAD9,
SMC4, SMNDC1, SNCG, SNRPA1, SNX29P2, SNX4, SNX5, SPAG5, SPC25, SSR2, STIL, SURF2, SZRD1, TADA2A, TAF6L, TAF9B, TBL2, TBR1, TFAM, TIMELESS, TIMM10, TIMM17A, TMCO1, TMEM109, TMEM212,
TMPO, TOE1, TOP3A, TRAF2, TRAIP, TRMO, TROAP, TUBA1B, TUBG2, TYW1, U2AF2, UBE2C, UGDH, UMPS, UNC119, USH2A, VIM, VIPR2, VRK1, WDHD1, WDR55, XPO4, ZCCHC4, ZFPL1, ZIC4

Gene set: PPARG knockdown 96h A549
